Organism: Homo sapiens
Source: Harmonizome dataset Tahoe Therapeutics Tahoe 100M Perturbation Atlas
Set type: drug perturbation
Association: gene-drug perturbation associations by differential expression of gene following drug perturbation
Measurement: gene expression by RNA-seq

Increased expression (100):
- FAT1 (FAT atypical cadherin 1)
- MUC6 (mucin 6, oligomeric mucus/gel-forming (gene/pseudogene))
- CEMIP (cell migration inducing hyaluronidase 1)
- NDRG1 (N-myc downstream regulated 1)
- GPRC5A (G protein-coupled receptor class C group 5 member A)
- AHNAK (AHNAK nucleoprotein)
- LDHA (lactate dehydrogenase A)
- FLNB (filamin B)
- TNS4 (tensin 4)
- KRT8 (keratin 8)
- ITGA6 (integrin subunit alpha 6)
- ATP1B1 (ATPase Na+/K+ transporting subunit beta 1)
- ABHD2 (abhydrolase domain containing 2, acylglycerol lipase)
- PABPC1 (poly(A) binding protein cytoplasmic 1)
- ASPH (aspartate beta-hydroxylase)
- PHLDA1 (pleckstrin homology like domain family A member 1)
- PPARG (peroxisome proliferator activated receptor gamma)
- SLC2A1 (solute carrier family 2 member 1)
- POTEF (POTE ankyrin domain family member F)
- DSPP (dentin sialophosphoprotein)
- CD46 (CD46 molecule)
- SPTBN1 (spectrin beta, non-erythrocytic 1)
- ANTXR2 (ANTXR cell adhesion molecule 2)
- ITPRID2 (ITPR interacting domain containing 2)
- P4HA1 (prolyl 4-hydroxylase subunit alpha 1)
- KRT19 (keratin 19)
- PCBP2 (poly(rC) binding protein 2)
- ESYT2 (extended synaptotagmin 2)
- SLC12A2 (solute carrier family 12 member 2)
- TXNIP (thioredoxin interacting protein)
- GBE1 (1,4-alpha-glucan branching enzyme 1)
- ENO1 (enolase 1)
- GRIN2B (glutamate ionotropic receptor NMDA type subunit 2B)
- LRBA (LPS responsive beige-like anchor protein)
- PGK1 (phosphoglycerate kinase 1)
- UBA6 (ubiquitin like modifier activating enzyme 6)
- CCNY (cyclin Y)
- NPSR1 (neuropeptide S receptor 1)
- HNRNPA2B1 (heterogeneous nuclear ribonucleoprotein A2/B1)
- MACF1 (microtubule actin crosslinking factor 1)
- PTEN (phosphatase and tensin homolog)
- FAM13A (family with sequence similarity 13 member A)
- HSP90AB1 (heat shock protein 90 alpha family class B member 1)
- NALF1 (NALCN channel auxiliary factor 1)
- VEGFA (vascular endothelial growth factor A)
- SERPINB1 (serpin family B member 1)
- PSD3 (pleckstrin and Sec7 domain containing 3)
- NPM1 (nucleophosmin 1)
- CALB1 (calbindin 1)
- TPM3 (tropomyosin 3)
- KDM4C (lysine demethylase 4C)
- FERMT1 (FERM domain containing kindlin 1)
- EHF (ETS homologous factor)
- ZNF292 (zinc finger protein 292)
- ITPR2 (inositol 1,4,5-trisphosphate receptor type 2)
- PTBP3 (polypyrimidine tract binding protein 3)
- KRT18 (keratin 18)
- MGAT5 (alpha-1,6-mannosylglycoprotein 6-beta-N-acetylglucosaminyltransferase)
- PTPRR (protein tyrosine phosphatase receptor type R)
- KTN1 (kinectin 1)
- PRELID2 (PRELI domain containing 2)
- MUC5AC (mucin 5AC, oligomeric mucus/gel-forming)
- MYH9 (myosin heavy chain 9)
- ITGA2 (integrin subunit alpha 2)
- APLP2 (amyloid beta precursor like protein 2)
- KDM7A (lysine demethylase 7A)
- RNF43 (ring finger protein 43)
- MED13L (mediator complex subunit 13L)
- MCL1 (MCL1 apoptosis regulator, BCL2 family member)
- ARHGAP32 (Rho GTPase activating protein 32)
- ANXA11 (annexin A11)
- YWHAZ (tyrosine 3-monooxygenase/tryptophan 5-monooxygenase activation protein zeta)
- KLF3 (KLF transcription factor 3)
- TBC1D5 (TBC1 domain family member 5)
- CEACAM5 (CEA cell adhesion molecule 5)
- LRCH1 (leucine rich repeats and calponin homology domain containing 1)
- UBE2H (ubiquitin conjugating enzyme E2 H)
- ARHGAP26 (Rho GTPase activating protein 26)
- GREB1L (GREB1 like retinoic acid receptor coactivator)
- ITGB4 (integrin subunit beta 4)
- BAZ2B (bromodomain adjacent to zinc finger domain 2B)
- HNRNPA1 (heterogeneous nuclear ribonucleoprotein A1)
- FOSL1 (FOS like 1, AP-1 transcription factor subunit)
- SLC35A3 (solute carrier family 35 member A3)
- TM9SF3 (transmembrane 9 superfamily member 3)
- INSIG2 (insulin induced gene 2)
- TPM4 (tropomyosin 4)
- PICALM (phosphatidylinositol binding clathrin assembly protein)
- PLAUR (plasminogen activator, urokinase receptor)
- RBPJ (recombination signal binding protein for immunoglobulin kappa J region)
- CYP3A5 (cytochrome P450 family 3 subfamily A member 5)
- RPL3 (ribosomal protein L3)
- AGAP1 (ArfGAP with GTPase domain, ankyrin repeat and PH domain 1)
- ZKSCAN1 (zinc finger with KRAB and SCAN domains 1)
- HMGCS1 (3-hydroxy-3-methylglutaryl-CoA synthase 1)
- PRSS3 (serine protease 3)
- MLEC (malectin)
- NCOR2 (nuclear receptor corepressor 2)
- IBTK (inhibitor of Bruton tyrosine kinase)
- FHIT (fragile histidine triad diadenosine triphosphatase)

Decreased expression (100):
- HSPA5 (heat shock protein family A (Hsp70) member 5)
- TMSB10 (thymosin beta 10)
- GAPDH (glyceraldehyde-3-phosphate dehydrogenase)
- TPT1 (tumor protein, translationally-controlled 1)
- RPS6 (ribosomal protein S6)
- RPLP1 (ribosomal protein lateral stalk subunit P1)
- RPL34 (ribosomal protein L34)
- RPS8 (ribosomal protein S8)
- RPL35A (ribosomal protein L35a)
- S100P (S100 calcium binding protein P)
- EIF1 (eukaryotic translation initiation factor 1)
- RPS19 (ribosomal protein S19)
- RPS24 (ribosomal protein S24)
- RPL36 (ribosomal protein L36)
- RPL26 (ribosomal protein L26)
- RPL23 (ribosomal protein L23)
- TAF1D (TATA-box binding protein associated factor, RNA polymerase I subunit D)
- RPLP2 (ribosomal protein lateral stalk subunit P2)
- GDF15 (growth differentiation factor 15)
- PTMA (prothymosin alpha)
- RPL19 (ribosomal protein L19)
- FTL (ferritin light chain)
- IARS1 (isoleucyl-tRNA synthetase 1)
- RPS25 (ribosomal protein S25)
- ANKRD11 (ankyrin repeat domain 11)
- LOC112694756 (uncharaterized LOC112694756)
- RPL31 (ribosomal protein L31)
- KDM3A (lysine demethylase 3A)
- RPL35 (ribosomal protein L35)
- RPL32 (ribosomal protein L32)
- RPL11 (ribosomal protein L11)
- ISG15 (ISG15 ubiquitin like modifier)
- RPS3 (ribosomal protein S3)
- RRBP1 (ribosome binding protein 1)
- RPL37A (ribosomal protein L37a)
- RPS27A (ribosomal protein S27a)
- RPS21 (ribosomal protein S21)
- GARS1 (glycyl-tRNA synthetase 1)
- RPS12 (ribosomal protein S12)
- RPS16 (ribosomal protein S16)
- RPL28 (ribosomal protein L28)
- RAB1A (RAB1A, member RAS oncogene family)
- RPS29 (ribosomal protein S29)
- GFPT1 (glutamine--fructose-6-phosphate transaminase 1)
- ARF1 (ARF GTPase 1)
- ZFAND3 (zinc finger AN1-type containing 3)
- RPL8 (ribosomal protein L8)
- RPS20 (ribosomal protein S20)
- RPS17 (ribosomal protein S17)
- RPS14 (ribosomal protein S14)
- RPL13A (ribosomal protein L13a)
- S100A9 (S100 calcium binding protein A9)
- RTN3 (reticulon 3)
- ATF4 (activating transcription factor 4)
- RACK1 (receptor for activated C kinase 1)
- RPS23 (ribosomal protein S23)
- RPS2 (ribosomal protein S2)
- SLC38A2 (solute carrier family 38 member 2)
- RPL38 (ribosomal protein L38)
- RPS27 (ribosomal protein S27)
- AGR2 (anterior gradient 2, protein disulphide isomerase family member)
- HMGB1 (high mobility group box 1)
- RPS5 (ribosomal protein S5)
- GNAS (GNAS complex locus)
- RPL12 (ribosomal protein L12)
- MYO1E (myosin IE)
- RPS13 (ribosomal protein S13)
- RAB3GAP1 (RAB3 GTPase activating protein catalytic subunit 1)
- RPL14 (ribosomal protein L14)
- RPL9 (ribosomal protein L9)
- RPS15 (ribosomal protein S15)
- H1-0 (H1.0 linker histone)
- NOP58 (NOP58 ribonucleoprotein)
- HNRNPU (heterogeneous nuclear ribonucleoprotein U)
- MDM2 (MDM2 proto-oncogene)
- ACTG1 (actin gamma 1)
- RPL6 (ribosomal protein L6)
- HDLBP (high density lipoprotein binding protein)
- GOLGA4 (golgin A4)
- EXT1 (exostosin glycosyltransferase 1)
- RPLP0 (ribosomal protein lateral stalk subunit P0)
- KLF5 (KLF transcription factor 5)
- RPL17-C18orf32 (RPL17-C18orf32 readthrough)
- NPR2 (natriuretic peptide receptor 2)
- RPL37 (ribosomal protein L37)
- TTC3 (tetratricopeptide repeat domain 3)
- RAD21 (RAD21 cohesin complex component)
- ARL6IP1 (ARL6 interacting reticulophagy regulator 1)
- FTH1 (ferritin heavy chain 1)
- ANKHD1 (ankyrin repeat and KH domain containing 1)
- ARIH1 (ariadne RBR E3 ubiquitin protein ligase 1)
- REV3L (REV3 like, DNA directed polymerase zeta catalytic subunit)
- FUS (FUS DNA/RNA binding protein)
- TXNRD1 (thioredoxin reductase 1)
- RSL1D1 (ribosomal L1 domain containing 1)
- EIF3E (eukaryotic translation initiation factor 3 subunit E)
- NUPR1 (nuclear protein 1, transcriptional regulator)
- KLF6 (KLF transcription factor 6)
- RPL7A (ribosomal protein L7a)
- RPS11 (ribosomal protein S11)

Gene list: Idoxuridine_LS 180
Idoxuridine perturbation in LS 180 cell line (Tahoe Therapeutics)
